Organism: Mus musculus
Source: Enrichr library RNAseq Automatic GEO Signatures Mouse
Set type: genes differentially expressed between conditions of a GEO RNA-seq study

Up-regulated or higher (250):
A930004D18Rik, Abr, Acp6, Acsbg3, Acsf2, Acss1, Actn3, Adam23, Adap1, Adgrl2, Aff1, AI464131, Aifm2, Ak7, Akr1b8, Ankrd34a, Ankrd35, Ankrd44, Aqp9, Ark2c, Asap3, Asb1, B4galt6, Bcam, Bcar3,
Bmp2k, Bmp4, Cachd1, Cacna1a, Cavin1, Ccdc141, Ccdc3, Cdh4, Cdk6, Cdyl2, Ceacam1, Chd3, Clmp, Clstn3, Cluh, Cmklr1, Cnnm2, Cobl, Col5a3, Col6a5, Cripto, D16Ertd472e, D1Pas1, Dab1, Dbt,
Dcbld1, Dennd2c, Dlgap3, Dmtn, Dnmt3a, Dpp4, Dse, Dusp16, Eed, Egfl6, Ehbp1l1, Elobl, Enox1, Epas1, Epop, Esyt1, Erf, Etv1, Etv4, Exoc3l, F2rl1, Fblim1, Fgf17, Fgf4, Fkbp5,
Fmn2, Foxd3, Foxp1, Foxp4, Frmd4a, Fstl1, Fubp3, Fzd5, G3bp2, Gbx2, Gcnt3, Gfod1, Gfpt2, Gli2, Glul, Gm11841, GM13225, Gm13230, Gm20939, Gm7935, Gna14, Gpa33, Gpd2, Grhl2, H2-M5,
Hal, Hbegf, Hivep1, Hrk, Igf2bp2, Inhbb, Irag2, Irf2bpl, Itga5, Itga9, Itgb7, Itpk1, Jade2, Jam2, Jarid2, Kalrn, Kcnq2, Kdm2b, Kdm3a, Kifc3, Klf5, Kyat3, Lama1, Lama3, Laptm5,
Lix1l, Lnx2, Lrrc2, Ltbp4, Fez1, Manba, Mapk4, Mapt, Mcf2, Mindy1, Mitf, Mllt6, Morc1, Mras, Mtss1, Mtus1, Myo1f, Myo1g, Myrf, Nectin1, Neo1, Nfib, Ngfr, Nherf2, Niban1,
Niban2, Nid1, Nkx6-3, Nlrc4, Nlrp4f, Nlrx1, Nme-ps1, Myc, Arc, Notch4, Notum, Nr0b1, Nr5a2, Ntn1, Obox6, Olig2, Pakap, Parvb, Pfkm, Ggt1, Pipox, Pitpnc1, Pknox2, Plekhf1, Plxnc1, Pnma6e,
Pnp2, Polr3gl, Ppargc1b, Ppm1j, Prps2, Prx, Pura, Tns1, Rab11fip5, Rap1gap2, Rapgef3, Rarg, Rbpj, Rex2, Ric8b, Rigi, Ripk3, Robo4, S1pr2, Sall3, Sema6c, Septin1, Sfrp1, Sfxn1, Shisa2,
Shroom4, Slc39a14, Slc6a1, Slc6a15, Slc6a8, Sntb2, Sox1, Sox7, Sparc, Spata31d1a, Spata31d1b, Spry4, Src, Steap2, Styxl2, Syk, Tbc1d13, Tbc1d9, Tbx3, Tet2, Tgm1, Tle4, Tlr5, Tmem39a, Tnfrsf22,
Tnrc18, Tns3, Trps1, Ttn, Tubb2b, Vat1, Vegfc, Vim, Vwa3b, Wdr1, Zc3h12a, Zcchc24, Zfp141, Zfp423, Zfp532, Zfp534, Zfp57, Zfp600, Zfp808, Zfp980, Zfp981, Zfp985, Zic3, Zmat4

Down-regulated or lower (250):
Acsl5, Aif1l, Aldh3a2, Aldh3b2, Anxa8, Ap1m2, Ap3b2, Arhgef16, Arl4c, Asb9, Ascl2, Atg16l2, AU015836, Bag3, Batf3, Bik, Bnip3, Btg2, Ca12, Capn6, Castor1, Ccng1, Cdc50b, Cdkn1a, Cdkn3,
Cebpb, Cend1, Chpt1, Chrnb1, Cited1, Ckb, Cldn3, Cldn6, Cldn7, Clip3, Cln6, Cmtm8, Commd3, Coq2, Coxfa4l3, Cpsf4l, Cpt1c, Cpz, Creg1, Crip2, Cuedc1, Cxcr4, Cyp1a1, Cyp1b1, D630003M21Rik,
Dand5, Ddit4, Dhrs7, Dppa3, Efemp2, Efna1, Efnb1, Elf3, Ephx2, Eps8l2, Errfi1, Espn, Esx1, Fabp5, Fam163a, Fam167a, Fam222a, Fermt1, Fgfr2, Fhl1, Fmo1, Foxd4, Fstl3, Fxyd6, Gal3st3,
Galnt3, Gata2, Gbp3, Gch1, Gkap1, Gm12969, Gm9, Gpat3, Gpc1, Gpc3, Gpr137b, Gprc5c, Gpx3, Grina, Gstm1, Gstm3, Gyg1, H2-Q6, H2-T10, Hmgb3, Hmgn5, Hpgd, Dap, Ica1, Id2,
Ier3, Ifitm1, Igf1, Igfbp3, Irf1, Irf6, Ist1, Jun, Katnal2, Kcnk1, Kctd12b, Kctd15, Klf10, Klhl13, Klk7, Krcc1, Krt42, Krt7, Krt8, Lefty1, Lefty2, Lif, Lmx1b, Lpcat3, Lxn,
Ly6g6e, Macroh2a1, Macroh2a2, Magea9, Mapk13, Mettl27, Mobp, Mok, Moxd1, Mt4, Myb, Nckap1l, Nfkbiz, Nipsnap2, Nova1, Npepl1, Oasl2, Otud1, Otx2, P2rx4, Palm, Parm1, Parp10, Parp12, Pced1b,
Pclaf, Pdlim4, Pdzk1, Peg12, Pepf, Perp, Pex2, Phf13, Phf19, Phlda3, Pimreg, Pink1, Pitx2, Pla2g4a, Plbd1, Pls3, Pramel13, Prelid3a, Mbp, Prickle1, Prkar2b, Prkch, Prom1, Prr15l, Prss8,
Psmb8, Psme2, Pth1r, Pttg1ip, Rab20, Rab25, Rab39b, Rab3gap1, Ralgds, Rap2c, Rb1, Rcan1, Retreg1, Rffl, Rgma, Rhox1, Rhox6, Rhox9, Rnpepl1, Rps23rg1, Rps6kl1, Rpsa-ps4, Rtn3, Scn1b, Sdc4,
Septin4, Serpina3m, Serpine2, Sertad4, Sgce, Sgip1, Sgpp1, Sh3bp5, Shb, Sirpa, Slain1, Slc16a2, Slc16a3, Slc16a9, Slc27a3, Slc38a6, Slc39a8, Slc40a1, Slc45a1, Slc5a5, Slc7a8, Slc7a9, Snx21, Spats2l, Spire1,
Ssbp3, Stard10, Stx7, Syt13, Tap2, Tapbp, Tbc1d8, Tcf19, Tfap2c, Th, Tjp3, Tmem144, Tmt1a, Tnnt3, Tppp3, Trim47, Trp53inp1, Tspan12, Urgcp, Wnt7b, Ypel1, Zbp1, Zdhhc13, Zdhhc2, Zfp750

Gene set: Differencially Expressed Depending Myc GSE89196 2
Study: GSE89196
